Organism: Homo sapiens
Source: Enrichr library L1000 Kinase and GPCR Perturbations
Set type: genes differentially expressed after knockdown, knockout, mutation or overexpression of the named gene
Resource: https://clue.io/

Up-regulated or higher (300):
TCL6, CRYGA, CLCN1, FGF16, RCE1, GPR25, DENND6B, TRIM13, MYL9, RPL10, RITA1, NSG1, THAP3, MTCL2, ZNF467, PTPRS, PHLDB1, RRH, TRPV5, OR12D2, SARDH, KCNH1, NOS1, EFNB3, BTRC,
ST20, BOK, GRK1, CRYGC, OSGIN1, SEMA6C, PDE1B, TYRO3, HSF4, ACTN3, ATP6V1B1, DPF1, LHX1, RPL32, SLC5A12, TONSL, BMP8A, POU6F1, FGF21, CD2BP2, CLCNKB, TREH, EMX1, OR7A10, NCAM1,
RNF8, HPS6, TRIM46, PTGER3, RAP1GAP, UBQLN2, NHERF4, FOXK2, SLC12A9, NFATC4, MYL10, TMEM238L, UBE2O, ESS2, SLC4A5, GPR161, TBXA2R, BRF1, PCDHB11, DRD4, MIR600HG, ALOXE3, BRD7P3, NCOR2, PAOX,
RAB40AL, MAMLD1, L3MBTL1, H2BC13, PSMC5, FLT3LG, EIF2B4, STAP2, GDPD3, RARA, KCNC2, CRHR1, FN3K, ACOT11, GRM1, CABP2, DOC2B, VSX1, SOCS1, CR1, OTUD7B, AMN, CRYGB, LOC100130741, ATG4B,
LFNG, GUCY1A2, LTBP4, DHX16, NPFF, PITX3, MAP3K12, FFAR3, PDZD7, NPPA, NTHL1, CACNG4, TMEM212, B3GALT5, ZBP1, RPL41, LUZP4, SLC18A3, LTK, RPS23, BCL9, GABRA3, KCNA2, NPHS1, HAX1,
EEF1G, TLX1, HPSE, HOXD9, PPAN, TRIM17, TMEM121, C5AR2, MAGEL2, MYEF2, PKNOX2, HPS1, SHANK1, HS3ST3B1, SPAG7, PPARD, DSTYK, LRRN2, PAK5, RPS14, GJA8, RPS27, SYT12, RFPL3, ARL4D,
TTC23, ABCB9, BAZ2A, CACNA1I, ALAS1, ZNF324B, CUEDC1, CLEC16A, PAX4, MEF2D, IQSEC2, LRFN3, ZNF224, VPS37A, ZNF556, ETV7, RPL23A, YIF1B, SIGLEC8, CEP295, MRM1, HTR6, YY2, KIFC3, RPS15,
ASMTL-AS1, GABRQ, SERPINA1, ALX3, RPL27, TMEM94, GPER1, NFKBIL1, MYOG, PHKG2, CSDC2, EPS8L1, DPYSL4, AVPR1A, STRADA, TARBP2, SEMA4F, N4BP2L2-IT2, SYN3, HDAC7, CCDC71, DTX3, CASP10, TRPM8, RHBDF1,
FABP2, PCDH1, OGFOD2, IBA57, GOLGA6A, SLC22A17, TIMP2, RHO, MED25, TACR1, SLC34A1, FOXE3, PLEKHH3, ADCY6, SLC5A2, BICRA, GRID2, SLC13A2, SNAPC2, CIC, CFAP74, UCP3, LDHB, RPS13, AFF2,
HUWE1, LINC02249, MYO7B, RPS10, TRO, TRGV5, SP3P, PAFAH1B2, INHA, WNT6, ZNF646, GOLGA8G, LZTS1, BMP3, HOXB3, CDH15, IDUA, MAGEC2, ATP2B3, TP53BP1, CDH20, PGM5, NAT8B, MTHFR, MC3R,
ALOX12B, CCDC9, GRIN1, FER1L4, RPL39, RPS18, NXPH4, ABI2, HTR5A, KCNAB3, ZNF771, THTPA, PAX7, SLC9A3, APBB1, PPIA, MUC3A, DGCR5, NPEPL1, PCDHGB5, DDX42, CHRND, RPS3A, JPH2, RPL7A,
NUBP2, WNT2B, AMPD2, TPT1, TLL2, MCF2, ABCD1, EEF1A1, PPY2P, PDIA2, IVD, APAF1, ADAM30, XIAP, KLK14, GJC1, NEU2, GPR162, SLC49A3, SCN1B, KIF5C, AVP, RPLP1, DLG4, PDK2

Down-regulated or lower (300):
ABCB8, ACOT9, ACSBG1, ACSL6, ACTL7B, ACTR8, ADAM18, ADARB2, AHI1, AKAP4, AKAP5, ALX4, AMACR, ANAPC13, ANGEL1, ANGPT4, APOL5, APPL1, ARHGAP1, ARMC8, ARNT, ART1, ART3, ASTE1, ATAD5,
BCAP29, BTG4, CAAP1, CACNG5, CADM3, CAPN10, CAPZA1, CASS4, CCNK, CCR3, CCT6B, CDC25C, CDYL, CEP104, CEP43, CEP72, CFAP44, CGGBP1, CLASP2, COPB2, CRHR2, CRKL, CSNK1A1, CYLC2, CYP2A7P1,
CYP2B6, CYP2F1, CYP2R1, DCAF15, DHX34, DIPK2B, DIS3, DKFZP434C153, DLD, DLX4, DNAJC16, DPF3, DUS4L, EIF4G2, ELAVL2, ELOA, ELOA2, EPB41L5, EPCIP, ERP44, FAM114A2, FAM120A, FAM66D, FAM76A, FANCA,
FANCC, FBXO24, FBXO38, FKTN, FOXN2, GCNT4, GFM1, GNAQ, GP6, GPBP1L1, GPR107, GPR12, GPX5, GRHL2, GRM8, GTF2A2, GTPBP1, GUCA1B, H1-6, H2AP, H2BC11, HBS1L, HNF4G, HNRNPK, HPSE2,
HRH2, HRH4, HSD17B3, HTR7, IBTK, ICOSLG, IFNA14, IFNA21, IFNA4, IFNA7, IFT122, IKZF2, ING4, IRGC, KCNK7, KIAA0087, KIAA0509, KLHL35, KLK15, KPNA1, KRT35, LAMB4, LDAH, LEPR, LGALS13,
LGI1, LIPC, LMTK2, LOC100129648, LOC100506162, LPAL2, LPGAT1, LSM5, LY6G6E, MALT1, MAML3, MAPRE2, MATR3, MBD2, MCM3AP, MED20, MED31, MED4, MFAP3, MFN1, MINDY2, MORF4L1, MRPS14, MSX2, MYCBP,
MYCNOS, MYH15, MYO1B, MYO9B, NAA80, NCBP1, NCR1, NEK9, NMBR, NOL12, NOP14-AS1, NR6A1, NTNG1, NUP214, NUP62CL, NUP88, OPRL1, OPRM1, OR10C1, OR12D3, OR2W1, OSBP2, OVOL1, OXSR1, P2RX3,
PCDHGC3, PCNA, PDHA2, PDS5A, PFN1, PHAF1, PHF7, PIK3R4, PIN1P1, PISD, PKNOX1, PLCH1, POLQ, POM121L9P, POTEKP, POU3F4, PPARA, PPIL2, PPP1R8, PRKACG, PRY, PSG11, PSMD5, PSME2, PTBP3,
PTCD3, PUM1, RAB3GAP2, RAB7A, RABEP1, RABL3, RAD54L2, RANBP10, RBBP9, RBM12B-AS1, RBMY2FP, RGR, RHBDD3, RIN3, RNASEH2B, RNF11, RNF114, RPL24, RPL35A, RPL7, RREB1, RSPH14, SBSPON, SCN11A, SCRN3,
SERBP1, SEZ6L, SFRP5, SLC12A4, SLC39A9, SLC6A2, SLC9A8, SLCO1C1, SMAD5-AS1, SMG9, SNAP25, SNX13, SOS2, SOX14, SOX30, SP1, SPATA31C2, SPATA31F2P, SPECC1L, SPEF1, SPTLC1, SQSTM1, SRD5A3, SRPX2, SRSF10,
SSTR1, SZRD1, TAB2, TACR3, TBC1D22B, TBC1D30, TBR1, TCF20, TCP10L, TECTA, TEX28, TH, TIGD6, TMEM222, TMPRSS5, TNNI3K, TNP2, TNR, TOP3B, TRIM9, TRPM3, TSBP1, TSFM, TULP2, TXNRD3,
U2SURP, UBA3, UBE2L3, ULBP1, ULK4, USH2A, USP12, USP33, VAPB, VENTXP1, WDR11, WDR48, XPNPEP1, XRCC3, XRCC6, ZBTB14, ZBTB6, ZCCHC4, ZNF142, ZNF205-AS1, ZNF221, ZNF23, ZNF35, ZNF480, ZPBP

Set: CLIC4 knockdown 96h A375
